# Jun KO mouse GSE47898 sample 3073

Organism: Mus musculus
Source: Enrichr library Gene Perturbations from GEO
Set type: genes differentially expressed after knockdown, knockout, mutation or overexpression of the named gene
Resource: http://www.ncbi.nlm.nih.gov/geo/

Up-regulated or higher (273):
1700001G11Rik, 1700006A11Rik, 1700012D01Rik, 1700012I11Rik, 1700016A09Rik, 1700018L02Rik, 1700020G03Rik, 1700084F23Rik, 1700104B16Rik, 2010003K10Rik, 2610206C17Rik, 2810404I24Rik, 2900084O13Rik, 2900092D14Rik, 3010003L21Rik, 3110039M20Rik, 3110040M04Rik, 4632433K11Rik, 4930442G10Rik, 4930483O08Rik, 4930529K09Rik, 4933415A04Rik, 4933424N20Rik, 5730412P04Rik, 6530403M18Rik,
7630403G23Rik, 9530034A14Rik, A130019P10Rik, A230083N12Rik, A430088I17Rik, Abcc3, Acaa1b, Adam4, Adcy10, Adcy8, Adipoq, Agmo, AI593442, AI605517, Akr1b1, Akr1b8, Aldob, Alx4, Angpt1, Angptl7, Ankrd63, Apoa5, Aqp4, Arhgap26, Arhgef37,
Arl8a, Arpc3, Arrdc2, Arrdc5, Atp6v0e2, AU019754, AU021760, AU040096, Baiap3, BC048507, BC100530, Btbd18, C030008P14Rik, C4b, C78115, C79946, Camk2n2, Carlr, Ccdc40, Ccdc70, Ccl8, Ccn2, Cd300ld, Cdo1, Ceacam9,
Ces1c, Cfap144, Cfd, Chad, Chd3, Chgb, Chst13, Cideb, Cilp, Clec7a, Cnih3, Cnmd, Comp, Creb3l4, Cyp2e1, D13Ertd324e, D2Ertd48e, D9Ertd241e, Dbndd1, Ddit4, Dhx37, Dkk3, Dnph1, Dpt, Drc2,
Drd3, Dubr, E130112N10Rik, E130119H09Rik, Ecrg4, Egln3, Ehbp1, Elfn1, Ephb1, Epn3, Eprn, Eps8l1, Etv1, Exoc3l4, Fam107a, Fam187b, Fbxl21, Fbxw13, Fibin, Fstl1, Gas5, Ggt6, Gm10293, Gm11627, Gm14226,
Gm16316, Gm2090, GM3620, Gm3916, GM4250, Gm44196, Gprc5d, Grk5, Gsdmcl2, Gsg1, H2ac23, H4c3, H4c8, Hamp, Hand2, Has1, Hcn1, Hfe, Higd1c, Hk1, Hormad2, Ido1, Ifi27l2a, Ifi27l2b, Ifitm10,
Ifna9, Ighg1, Igkv1-135, Igsf23, IL1F9, Inhbc, Irgc, Islr, Islr2, Junos, Kcnn2, Kcnn3, Kcns1, Kdm4d, Kif20a, Klk4, Lad1, Lce1i, Lcn8, Lpar3, Lrrc66, Ltbp2, Lum, Lypd4, Mal,
Mfap4, Mfap5, Mia2, Mid2, Msrb1, Mt2, Mup7, Myl1, Myl4, Myl7, Myo15b, Ndrg4, Nedd1, Nln, Noct, Nppa, Nr4a1, Nudt4, Ocstamp, Olfml2b, Or51b6, Orm1, Oxnad1, Pax4, Pcsk4,
Pdap1, Pdcd4, Pdlim2, Pfn3, Pla1a, Pla2g5, Plac9, Plekhh1, Pm20d1, Poln, Postn, Prg4, Prm2, Proca1, Prop1, Prss28, Ptgfr, Pygl, Rab40b, Rabl2, Rad51b, Rapgefl1, Rarres2, Rasgef1b, Rasl10a,
Dsc1, Riiad1, Rmst, Rps4l, Rsph14, Rsph6a, Scgb3a2, Scn1b, Sfn, Shisa7, Slamf8, Slc17a7, Slc25a31, Slc27a3, Slc37a2, Sln, Smad2, Smim48, Snhg14, Spi16, Spink1, Sprr1a, Srd5a2, Stra8, Thbs4,
Tll1, Tlr8, Tmc2, Tmem35a, Tmem72, Tmprss13, Tmt1a2, Tnfsf13os, Tnni2, Top2a, Tprg1, Trav12d-1, Upp1, Uqcc5, Vasn, Vcpkmt, Vit, Vsig4, Xlr3b, Xlr4c, Zfp688, Zfp940, Zp1

Down-regulated or lower (327):
Tpm2, Anp32a, Hypk, Slc16a6, Klhl42, Zfp867, Heg1, B230354K17Rik, 2610528J11Rik, Spp1, Ano4, Spsb4, Gm16386, Fkbp3, Clca4a, Itgb6, Cped1, C79607, Chic2, Abhd1, Nrap, Ninl, Slc39a8, B130040O20Rik, Ube2l6,
Ddi1, Atf7ip, Stk26, Fam243, Mss51, Ccl12, 1700012O15Rik, Dct, Slfnlnc, Nppb, 9030625N01Rik, Tcta, Mmp3, D130051D11Rik, Krt8, 4930507A01Rik, GM19858, Alas2, 9430091N11Rik, Angptl4, 130004C03, Retsat, Nherf4, Abcb4, 8030494B02RIK,
Jpt2, Mr1, Sh3rf2, Bex1, Cyth4, B930093H17Rik, Fcgr1, 9630019E01Rik, Ift70a2, Rsad2, Slc25a34, H3c15, Map2k6, Dmkn, H2bc6, Dmd, Zfp58, Krt7, AA409587, Pheta2, Ptpre, Hsp90b1, Comt, Cacna1s, B430203I24Rik,
Lrrcc1, Lgi1, Tlr4, D5Ertd163e, Pkdcc, 5430439C14Rik, Igfbp3, Cyp2r1, Rbm34, Gadd45g, 6720468P15Rik, Prxl2b, D11Ertd80e, Ampd2, 6430537I21Rik, Acta1, Helb, Scn4b, Gpr171, Moxd1, Acot1, A430081F14RIK, Ccl21a, Wdr5b, Tmem144,
Timd4, LOC100503214, Fam13a, Or14j9, Pdia4, Iigp1, Creld2, Bik, Smco1, Klhl40, Asb4, Rasgrp3, Gnb3, Cks1brt, Ercc6, Slc75a1, Btla, En2, 6720462K09Rik, LOC100504348, Rnf135, Saa3, B230214O09Rik, Jun, Rnf115,
Arg1, E030016H06Rik, Cnksr1, Gm19710, Bbs12, Zfp709, Ccdc146, Trim16, Prdm9, AU021001, Fam177a, Ajuba, 5530402H23Rik, Casq1, Nckap5, 5430437J10Rik, Zfp957, Pcnx4, Ppnr, Ifi209, Gpatch11, Grap, Parp16, 9530085L11Rik, Gm17546,
8430408J09Rik, Ebf3, Aqp7, Ppbp, Rnf125, 9430011C21Rik, Ppwd1, Afg2b, Dennd4b, AL023051, Slc43a1, Ncf4, Ucp3, Slc18a2, 9530006C21Rik, Abcd2, Ubqln3, Bdnf, Rad1, Lgals4, Rsbn1, 1810010H24Rik, Inka2, Ccdc91, A930018M24Rik,
Cnn1, LOC552901, D5Ertd798e, Nudt6, Cd44, Ltb4r1, Pigf, Jpt1, D630038D15Rik, Cubn, Zfyve26, 2310029O18Rik, 2700012I20Rik, AA408396, Kdelr2, LOC100504837, Mettl24, Gm7444, Krt19, Mybpc2, Slc25a26, Aldh1l2, Gm10699, Ackr3, 2810043O03Rik,
Cavin4, A930035E12RIK, 4930529C04Rik, Akr1c19, Psat1, Frem2, B930053N05Rik, Klhl41, Celsr1, Zfp930, D830026I12Rik, Adprhl1, Chmp1b2, Zfp955b, LOC553090, Slitrk4, Gm2223, 2310022A10Rik, Dnajc27, Ms4a10, Cp, Krt222, Ccn1, Chrnb3, Ccnb1ip1,
AU015536, Dysf, Dnajb5, 2900019E01Rik, 2610027F03Rik, Zkscan4, Fxyd3, A530017D24Rik, Hnmt, Myh7, Dync1li1, Sorl1, Meig1, B830007D08Rik, Fblim1, Hunk, Fam216b, Myo1d, Tmem47, Chlsn, 1700022A22Rik, C130079B09Rik, A630001G21Rik, P4ha1, Tagln,
D10Ertd638e, Kpna2, BC002189, Calhm5, Rapgef4, Irak4, Fn3krp, A730052K04Rik, GM7111, Ifit1, Ankrd23, B130021B11Rik, C030013C21Rik, Slc2a2, 4833447I15Rik, Serpinb2, Oasl2, Scube2, Dcaf17, Srp54a, Gcnt7, Slc38a4, Sdf2l1, Rassf9, Gck,
Pah, Nme6, Tsr2, Bpgm, Ier5, Ctla4, Zfp781b, A930005H10Rik, A330084C13Rik, Nhlrc1, Amph, 4930434J08Rik, Pdk4, Bche, F630007L15Rik, D930003E18Rik, Ighv1-72, Rspo1, E330022O07, LOC552902, B3galt2, Mccc1, 1700120C14Rik, Asb5, Upk3b,
Fam110b, Cish, 9430034N14Rik, Cth, Slmap, E230032D23Rik, 1110019D14Rik, Itgb8, Gm19277, Fbp2, Ccl7, 9430047G12Rik, Hmgcs2, Myot, 5031426D15Rik, Pde4d, Elovl7, 2900052L18Rik, Zfp932, Snapc1, Pou2af1, Csrp1, Meox2, 3110001I22RIK, Gypa,
4930579G24Rik, Twf2

Study: GSE47898
